Organism: Homo sapiens
Source: Enrichr library LINCS L1000 Chem Pert
Set type: genes differentially expressed after treatment with a drug or compound
Resource: https://clue.io/

Up-regulated or higher (36):
- CHI3L1 (chitinase 3 like 1)
- AKAP12 (A-kinase anchoring protein 12)
- RGS4 (regulator of G protein signaling 4)
- KRT19 (keratin 19)
- APOBEC3B (apolipoprotein B mRNA editing enzyme catalytic subunit 3B)
- RGL1 (ral guanine nucleotide dissociation stimulator like 1)
- EMP1 (epithelial membrane protein 1)
- TOMM34 (translocase of outer mitochondrial membrane 34)
- THBS1 (thrombospondin 1)
- EPHB2 (EPH receptor B2)
- EFEMP1 (EGF-like fibulin extracellular matrix protein 1)
- COL13A1 (collagen type XIII alpha 1 chain)
- AREG (amphiregulin)
- ALDH1A3 (aldehyde dehydrogenase 1 family member A3)
- EPS8 (EGFR pathway substrate 8, signaling adaptor)
- SERPINE1 (serpin family E member 1)
- IGFBP4 (insulin like growth factor binding protein 4)
- TGM2 (transglutaminase 2)
- SPINK1 (serine peptidase inhibitor Kazal type 1)
- EGR1 (early growth response 1)
- CCN1 (cellular communication network factor 1)
- PRSS2 (serine protease 2)
- COL6A3 (collagen type VI alpha 3 chain)
- ITGB5 (integrin subunit beta 5)
- LRP10 (LDL receptor related protein 10)
- CELF2 (CUGBP Elav-like family member 2)
- IER3 (immediate early response 3)
- AHR (aryl hydrocarbon receptor)
- DUSP6 (dual specificity phosphatase 6)
- ADH1B (alcohol dehydrogenase 1B (class I), beta polypeptide)
- SERPINA3 (serpin family A member 3)
- RBP1 (retinol binding protein 1)
- CCND1 (cyclin D1)
- MMP7 (matrix metallopeptidase 7)
- PMP22 (peripheral myelin protein 22)
- ENDOD1 (endonuclease domain containing 1)

Down-regulated or lower (23):
- PDZK1 (PDZ domain containing 1)
- CD24 (CD24 molecule)
- EIF5 (eukaryotic translation initiation factor 5)
- LTF (lactotransferrin)
- VDAC1 (voltage dependent anion channel 1)
- SLC16A1 (solute carrier family 16 member 1)
- B3GNT1
- AZGP1 (alpha-2-glycoprotein 1, zinc-binding)
- DEFA4 (defensin alpha 4)
- GSTA1 (glutathione S-transferase alpha 1)
- CLCA2 (chloride channel accessory 2)
- ARG1 (arginase 1)
- KRT14 (keratin 14)
- CSRP2 (cysteine and glycine rich protein 2)
- TBC1D9 (TBC1 domain family member 9)
- CPNE1 (copine 1)
- MSMB (microseminoprotein beta)
- BEX1 (brain expressed X-linked 1)
- S100P (S100 calcium binding protein P)
- ELP1 (elongator acetyltransferase complex subunit 1)
- FXYD6 (FXYD domain containing ion transport regulator 6)
- CEBPA (CCAAT enhancer binding protein alpha)
- WNT5A (Wnt family member 5A)

Gene set: LJP007 HEPG2 24H-everolimus-0.37
